dirithromycin-7446
Homo sapiens, Harmonizome dataset CMAP Signatures of Differentially Expressed Genes for Small Molecules

Set type: small molecule perturbation
Association: gene-small molecule associations by differential expression of gene following small molecule perturbation
Measurement: gene expression by microarray

Increased expression (99):
- CAPN5 (calpain 5)
- MFAP3L (microfibril associated protein 3 like)
- NF1 (neurofibromin 1)
- HSPB6 (heat shock protein family B (small) member 6)
- ADAP2 (ArfGAP with dual PH domains 2)
- HEMK1 (HemK methyltransferase 1, mitochondrial release factors N(5)-glutamine)
- FOXN3 (forkhead box N3)
- OVGP1 (oviductal glycoprotein 1)
- JMJD4 (jumonji domain containing 4)
- PARD6B (par-6 family cell polarity regulator beta)
- RHPN1-AS1 (RHPN1 antisense RNA 1)
- KCNN1 (potassium calcium-activated channel subfamily N member 1)
- RNF126P1 (ring finger protein 126 pseudogene 1)
- NKX2-5 (NK2 homeobox 5)
- STAB1 (stabilin 1)
- FAABTP (fatty acid amide binding transmembrane protein)
- MALL (mal, T cell differentiation protein like)
- TRPM4 (transient receptor potential cation channel subfamily M member 4)
- ZBED1 (zinc finger BED-type containing 1)
- LZTS3 (leucine zipper tumor suppressor family member 3)
- EHBP1L1 (EH domain binding protein 1 like 1)
- SLPI (secretory leukocyte peptidase inhibitor)
- FUS (FUS DNA/RNA binding protein)
- APOM (apolipoprotein M)
- AIF1 (allograft inflammatory factor 1)
- KIF25 (kinesin family member 25)
- PALM (paralemmin)
- SEMA3F (semaphorin 3F)
- RECQL5 (RecQ like helicase 5)
- STMN4 (stathmin 4)
- MCF2L (MCF.2 cell line derived transforming sequence like)
- CELA3A (chymotrypsin like elastase 3A)
- TREX1 (three prime repair exonuclease 1)
- MAPK8 (mitogen-activated protein kinase 8)
- SUGP1 (SURP and G-patch domain containing 1)
- LSM4 (LSM4 homolog, U6 small nuclear RNA and mRNA degradation associated)
- GRTP1 (growth hormone regulated TBC protein 1)
- PDE4B (phosphodiesterase 4B)
- TMC6 (transmembrane channel like 6)
- GLS2 (glutaminase 2)
- CD53 (CD53 molecule)
- CYP2C9 (cytochrome P450 family 2 subfamily C member 9)
- PRKCB (protein kinase C beta)
- CLTC (clathrin heavy chain)
- GHRH (growth hormone releasing hormone)
- SLC4A4 (solute carrier family 4 member 4)
- DCN (decorin)
- NOS1 (nitric oxide synthase 1)
- H4C4 (H4 clustered histone 4)
- TAP2 (transporter 2, ATP binding cassette subfamily B member)
- INKA2 (inka box actin regulator 2)
- ELOVL4 (ELOVL fatty acid elongase 4)
- SPTBN1 (spectrin beta, non-erythrocytic 1)
- REL (REL proto-oncogene, NF-kB subunit)
- NRSN2 (neurensin 2)
- LPIN1 (lipin 1)
- FAM186A (family with sequence similarity 186 member A)
- GPR37 (G protein-coupled receptor 37)
- GNPTAB (N-acetylglucosamine-1-phosphate transferase subunits alpha and beta)
- ITIH2 (inter-alpha-trypsin inhibitor heavy chain 2)
- ZC3H13 (zinc finger CCCH-type containing 13)
- AQP3 (aquaporin 3 (Gill blood group))
- TONSL (tonsoku like, DNA repair protein)
- ELOVL5 (ELOVL fatty acid elongase 5)
- HECW1 (HECT, C2 and WW domain containing E3 ubiquitin protein ligase 1)
- PHLDB1 (pleckstrin homology like domain family B member 1)
- H2BC3 (H2B clustered histone 3)
- MAP4 (microtubule associated protein 4)
- VSNL1 (visinin like 1)
- SLC9A8 (solute carrier family 9 member A8)
- SRCAP (Snf2 related CREBBP activator protein)
- SFT2D2 (SFT2 domain containing 2)
- RIPOR1 (RHO family interacting cell polarization regulator 1)
- RNF122 (ring finger protein 122)
- SHANK2 (SH3 and multiple ankyrin repeat domains 2)
- TRIM21 (tripartite motif containing 21)
- RABGAP1L (RAB GTPase activating protein 1 like)
- PDCD6 (programmed cell death 6)
- GVINP1 (GTPase, very large interferon inducible pseudogene 1)
- LPAR1 (lysophosphatidic acid receptor 1)
- NOVA2 (NOVA alternative splicing regulator 2)
- ADAMTS13 (ADAM metallopeptidase with thrombospondin type 1 motif 13)
- PPP1R14D (protein phosphatase 1 regulatory inhibitor subunit 14D)
- ALDH4A1 (aldehyde dehydrogenase 4 family member A1)
- GGT1 (gamma-glutamyltransferase 1)
- ICOSLG (inducible T cell costimulator ligand)
- OPRK1 (opioid receptor kappa 1)
- IKBKE (inhibitor of nuclear factor kappa B kinase subunit epsilon)
- LRCH1 (leucine rich repeats and calponin homology domain containing 1)
- BMP6 (bone morphogenetic protein 6)
- ADARB1 (adenosine deaminase RNA specific B1)
- B3GALT4 (beta-1,3-galactosyltransferase 4)
- SYNGR1 (synaptogyrin 1)
- GPRIN2 (G protein regulated inducer of neurite outgrowth 2)
- NF2 (NF2, moesin-ezrin-radixin like (MERLIN) tumor suppressor)
- MRNIP (MRN complex interacting protein)
- BAZ1B (bromodomain adjacent to zinc finger domain 1B)
- MUC5AC (mucin 5AC, oligomeric mucus/gel-forming)
- PSG11 (pregnancy specific beta-1-glycoprotein 11)

Decreased expression (99):
- AARSD1 (alanyl-tRNA synthetase domain containing 1)
- ADCY6 (adenylate cyclase 6)
- ADGRE5 (adhesion G protein-coupled receptor E5)
- ADGRG6 (adhesion G protein-coupled receptor G6)
- AEN (apoptosis enhancing nuclease)
- ANKZF1 (ankyrin repeat and zinc finger peptidyl tRNA hydrolase 1)
- AXIN1 (axin 1)
- BCL2L2 (BCL2 like 2)
- CASP3 (caspase 3)
- CBX8 (chromobox 8)
- CCN1 (cellular communication network factor 1)
- CCNT1 (cyclin T1)
- CDC37L1 (cell division cycle 37 like 1, HSP90 cochaperone)
- CERK (ceramide kinase)
- CISH (cytokine inducible SH2 containing protein)
- CLASP1 (cytoplasmic linker associated protein 1)
- CLCN5 (Cl-/H+ antiporter 5)
- CTSK (cathepsin K)
- CWF19L1 (CWF19 like cell cycle control factor 1)
- DAPP1 (dual adaptor of phosphotyrosine and 3-phosphoinositides 1)
- DNAJB14 (DnaJ heat shock protein family (Hsp40) member B14)
- DUSP5 (dual specificity phosphatase 5)
- EGR3 (early growth response 3)
- EMSY (EMSY transcriptional repressor, BRCA2 interacting)
- EPHA2 (EPH receptor A2)
- GABPA (GA binding protein transcription factor subunit alpha)
- GCC1 (GRIP and coiled-coil domain containing 1)
- GPR27 (G protein-coupled receptor 27)
- GPR87 (G protein-coupled receptor 87)
- GSTT1 (glutathione S-transferase theta 1)
- H2AC11 (H2A clustered histone 11)
- IRF9 (interferon regulatory factor 9)
- IRX4 (iroquois homeobox 4)
- JRKL (JRK like)
- KCNF1 (potassium voltage-gated channel modifier subfamily F member 1)
- KLF11 (KLF transcription factor 11)
- LAMA3 (laminin subunit alpha 3)
- LINS1 (lines homolog 1)
- LOC202181
- LRRC20 (leucine rich repeat containing 20)
- LZTR1 (leucine zipper like post translational regulator 1)
- MACROH2A2 (macroH2A.2 histone)
- MANBA (mannosidase beta)
- MED15 (mediator complex subunit 15)
- METTL16 (methyltransferase 16, RNA N6-adenosine)
- MSANTD2 (Myb/SANT DNA binding domain containing 2)
- MTCL1 (microtubule crosslinking factor 1)
- NBEAL2 (neurobeachin like 2)
- NISCH (nischarin)
- NMRK1 (nicotinamide riboside kinase 1)
- NPY1R (neuropeptide Y receptor Y1)
- PCOLCE2 (procollagen C-endopeptidase enhancer 2)
- PDP1 (pyruvate dehydrogenase phosphatase catalytic subunit 1)
- PER3 (period circadian regulator 3)
- PHLDA3 (pleckstrin homology like domain family A member 3)
- PIGZ (phosphatidylinositol glycan anchor biosynthesis class Z (Gwada blood group))
- PLEKHM2 (pleckstrin homology and RUN domain containing M2)
- PLEKHO1 (pleckstrin homology domain containing O1)
- PPP4R3B (protein phosphatase 4 regulatory subunit 3B)
- PRR3 (proline rich 3)
- PTCD2 (pentatricopeptide repeat domain 2)
- PTK6 (protein tyrosine kinase 6)
- PTOV1 (PTOV1 extended AT-hook containing adaptor protein)
- RANGRF (RAN guanine nucleotide release factor)
- RAPGEFL1 (Rap guanine nucleotide exchange factor like 1)
- RBBP5 (RB binding protein 5, histone lysine methyltransferase complex subunit)
- RFNG (RFNG O-fucosylpeptide 3-beta-N-acetylglucosaminyltransferase)
- SF3A2 (splicing factor 3a subunit 2)
- SFXN3 (sideroflexin 3)
- SGK1 (serum/glucocorticoid regulated kinase 1)
- SKIC2 (SKI2 subunit of superkiller complex)
- SLC75A1 (solute carrier family 75 member 1)
- SOX3 (SRY-box transcription factor 3)
- SPIDR (scaffold protein involved in DNA repair)
- STAG3L4 (STAG3 cohesin complex component like 4 (pseudogene))
- STK25 (serine/threonine kinase 25)
- SUPT3H (SPT3 homolog, SAGA and STAGA complex component)
- TESK2 (testis associated actin remodelling kinase 2)
- TMEM39B (transmembrane protein 39B)
- TNNT1 (troponin T1, slow skeletal type)
- TPRA1 (transmembrane protein adipocyte associated 1)
- TPST1 (tyrosylprotein sulfotransferase 1)
- TRAPPC14 (trafficking protein particle complex subunit 14)
- UBXN6 (UBX domain protein 6)
- ULBP2 (UL16 binding protein 2)
- VGF (VGF nerve growth factor inducible)
- VPS33A (VPS33A core subunit of CORVET and HOPS complexes)
- VPS39 (VPS39 subunit of HOPS complex)
- WDR4 (WDR4 tRNA N7-guanosine methyltransferase non-catalytic subunit)
- ZBTB3 (zinc finger and BTB domain containing 3)
- ZDHHC18 (zDHHC palmitoyltransferase 18)
- ZNF212 (zinc finger protein 212)
- ZNF226 (zinc finger protein 226)
- ZNF250 (zinc finger protein 250)
- ZNF286A (zinc finger protein 286A)
- ZNF322P1 (zinc finger protein 322 pseudogene 1)
- ZNF394 (zinc finger protein 394)
- ZNF668 (zinc finger protein 668)
- ZXDC (ZXD family zinc finger C)
